# LJP007 A549 24H-DCC-2036-0.37

Organism: Homo sapiens
Source: Enrichr library LINCS L1000 Chem Pert
Set type: genes differentially expressed after treatment with a drug or compound
Resource: https://clue.io/

Up-regulated or higher (3):
DDX10, DUSP6, MUC1

Down-regulated or lower (4):
HEY1 TMEM47 TMT1A FHL1
